Organism: Homo sapiens
Source: Harmonizome dataset Tahoe Therapeutics Tahoe 100M Perturbation Atlas
Set type: drug perturbation
Association: gene-drug perturbation associations by differential expression of gene following drug perturbation
Measurement: gene expression by RNA-seq

Increased expression (100):
COL8A1 PITPNC1 PM20D1 DST KYNU PDLIM5 HERC4 GRAMD1B ESYT2 ADAMTS6 FNDC3A GDA SH3KBP1 SRGAP1 UNC5D ZEB2 AKAP13 COL4A5 HSP90B1 FMNL2 PHLDA1 NFAT5 CHL1 ITGA2 JMJD1C
SLF1 DNER PTEN PLEKHA5 SLC2A3 N4BP2L2 SLC38A2 NFX1 TMEM144 STC1 KMT2E BZW1 PRKAA2 ANTXR1 DCBLD2 RASAL2 TNFAIP3 BPTF COL4A6 CD44 NR3C1 DUSP4 LRBA DISP1 SEMA3C
ITGA6 PGM2L1 NT5C2 HLA-A P4HA1 ITPRID2 SCARA5 RPLP0 PGK1 PPP1R3C HSP90AA1 ITGB8 LDHA CTSL P3H2 CSGALNACT1 RGS2 PCBP2 CDC42BPA DARS1 TXNIP SLC7A2 NRDC PPFIBP1 CD55
MAP7 CALM1 AGTPBP1 GPRIN3 KPNB1 OXSR1 DENND1B ZBTB38 CLMP APLP2 EIF4G3 KIAA0825 MAP3K20 SYNE2 SNCA PDIA3 RNF19A MED13 NSD1 ZNF638 EGR1 B2M PHF14 IGFBP3 R3HDM2

Decreased expression (100):
- HSPA5 (heat shock protein family A (Hsp70) member 5)
- FN1 (fibronectin 1)
- ASPH (aspartate beta-hydroxylase)
- PDE4D (phosphodiesterase 4D)
- CDH13 (cadherin 13)
- GAPDH (glyceraldehyde-3-phosphate dehydrogenase)
- TMSB10 (thymosin beta 10)
- EFNA5 (ephrin A5)
- PDE3A (phosphodiesterase 3A)
- PTMA (prothymosin alpha)
- PCBP3 (poly(rC) binding protein 3)
- FNDC3B (fibronectin type III domain containing 3B)
- PLCB1 (phospholipase C beta 1)
- AGAP1 (ArfGAP with GTPase domain, ankyrin repeat and PH domain 1)
- ADGRD1 (adhesion G protein-coupled receptor D1)
- HNRNPA2B1 (heterogeneous nuclear ribonucleoprotein A2/B1)
- NALF1 (NALCN channel auxiliary factor 1)
- FTL (ferritin light chain)
- SMYD3 (SET and MYND domain containing 3)
- RPL23 (ribosomal protein L23)
- AUTS2 (activator of transcription and developmental regulator AUTS2)
- RPS24 (ribosomal protein S24)
- NCOR2 (nuclear receptor corepressor 2)
- SPAG9 (sperm associated antigen 9)
- SOD2 (superoxide dismutase 2)
- FTH1 (ferritin heavy chain 1)
- LSAMP (limbic system associated membrane protein)
- DPP10 (dipeptidyl peptidase like 10)
- POLR2A (RNA polymerase II subunit A)
- BASP1 (brain abundant membrane attached signal protein 1)
- GRB10 (growth factor receptor bound protein 10)
- NCKAP5 (NCK associated protein 5)
- EIF4A1 (eukaryotic translation initiation factor 4A1)
- RPL35A (ribosomal protein L35a)
- OASL (2'-5'-oligoadenylate synthetase like)
- FLNA (filamin A)
- VCL (vinculin)
- RBMS3 (RNA binding motif single stranded interacting protein 3)
- TTC28 (tetratricopeptide repeat domain 28)
- RPL34 (ribosomal protein L34)
- TM4SF1 (transmembrane 4 L six family member 1)
- GNAS (GNAS complex locus)
- RPS6 (ribosomal protein S6)
- RAD51B (RAD51 paralog B)
- RPS19 (ribosomal protein S19)
- RPL13A (ribosomal protein L13a)
- YBX1 (Y-box binding protein 1)
- TFPI2 (tissue factor pathway inhibitor 2)
- RPS21 (ribosomal protein S21)
- RBM39 (RNA binding motif protein 39)
- LRPPRC (leucine rich pentatricopeptide repeat containing)
- EIF3A (eukaryotic translation initiation factor 3 subunit A)
- RRBP1 (ribosome binding protein 1)
- ANKRD11 (ankyrin repeat domain 11)
- AKT3 (AKT serine/threonine kinase 3)
- RPH3AL (rabphilin 3A like (without C2 domains))
- DDX5 (DEAD-box helicase 5)
- SCD (stearoyl-CoA desaturase)
- MKI67 (marker of proliferation Ki-67)
- KDM3A (lysine demethylase 3A)
- LIMCH1 (LIM and calponin homology domains 1)
- CALM2 (calmodulin 2)
- RPS2 (ribosomal protein S2)
- TRA2A (transformer 2 alpha homolog)
- IFRD1 (interferon related developmental regulator 1)
- HSP90AB1 (heat shock protein 90 alpha family class B member 1)
- SRGN (serglycin)
- GLS2 (glutaminase 2)
- KMT2C (lysine methyltransferase 2C)
- YWHAE (tyrosine 3-monooxygenase/tryptophan 5-monooxygenase activation protein epsilon)
- SHANK2 (SH3 and multiple ankyrin repeat domains 2)
- MAP4 (microtubule associated protein 4)
- NPM1 (nucleophosmin 1)
- OGT (O-linked N-acetylglucosamine (GlcNAc) transferase)
- OGA (O-GlcNAcase)
- HDLBP (high density lipoprotein binding protein)
- ISG15 (ISG15 ubiquitin like modifier)
- RPS23 (ribosomal protein S23)
- RPL12 (ribosomal protein L12)
- RPL26 (ribosomal protein L26)
- WARS1 (tryptophanyl-tRNA synthetase 1)
- SLCO1C1 (solute carrier organic anion transporter family member 1C1)
- CADM2 (cell adhesion molecule 2)
- HNRNPH1 (heterogeneous nuclear ribonucleoprotein H1)
- SDK1 (sidekick cell adhesion molecule 1)
- RPL5 (ribosomal protein L5)
- CAMTA1 (calmodulin binding transcription activator 1)
- SOX6 (SRY-box transcription factor 6)
- RPL35 (ribosomal protein L35)
- FUS (FUS DNA/RNA binding protein)
- AKR1C1 (aldo-keto reductase family 1 member C1)
- LAMA5 (laminin subunit alpha 5)
- CACNA2D3 (calcium voltage-gated channel auxiliary subunit alpha2delta 3)
- SKP1 (S-phase kinase associated protein 1)
- TPT1 (tumor protein, translationally-controlled 1)
- DENND1A (DENN domain containing 1A)
- ABL2 (ABL proto-oncogene 2, non-receptor tyrosine kinase)
- ANXA1 (annexin A1)
- NCOA7 (nuclear receptor coactivator 7)
- HNRNPU (heterogeneous nuclear ribonucleoprotein U)

Gene list: Lenalidomide (hemihydrate)_NCI-H460
Lenalidomide (hemihydrate) perturbation in NCI-H460 cell line (Tahoe Therapeutics)
